CRCGN015_MCF10A_48H:H11
Homo sapiens, Harmonizome dataset Carcinogenome Chemical Perturbation Carcinogenicity Signatures

maleic hydrazide 33.1 um perturbation at 48 h in MCF10A (Carcinogenome)

Set type: small molecule perturbation
Association: gene-small molecule perturbation associations by differential expression of gene following small molecule perturbation
Measurement: gene expression by L1000 assay

Increased expression (19):
MAMLD1, DCUN1D4, MAPK9, MTHFD2, NSUN3, COMMD3, PPARGC1A, DHDDS, ATP5PF, HACD1, NPY, KIF1B, FUCA1, UFSP2, PPP1R8, EVL, BCL7B, UQCRH, NCOA4

Decreased expression (50):
- HEATR1 (HEAT repeat containing 1)
- VIM (vimentin)
- KRT14 (keratin 14)
- GRB7 (growth factor receptor bound protein 7)
- ZDHHC13 (zDHHC palmitoyltransferase 13)
- DSG3 (desmoglein 3)
- KRT7 (keratin 7)
- MMP10 (matrix metallopeptidase 10)
- PDCD1LG2 (programmed cell death 1 ligand 2)
- DUSP7 (dual specificity phosphatase 7)
- ALAS1 (5'-aminolevulinate synthase 1)
- EVPL (envoplakin)
- LOC124906280 (uncharacterized LOC124906280)
- MCHR1 (melanin concentrating hormone receptor 1)
- TNFRSF6B (TNF receptor superfamily member 6b)
- SLC18A3 (solute carrier family 18 member A3)
- ALOX15 (arachidonate 15-lipoxygenase)
- TIE1 (tyrosine kinase with immunoglobulin like and EGF like domains 1)
- PLEKHG6 (pleckstrin homology and RhoGEF domain containing G6)
- CXCR1 (C-X-C motif chemokine receptor 1)
- XPNPEP2 (X-prolyl aminopeptidase 2)
- GJB5 (gap junction protein beta 5)
- EPHB3 (EPH receptor B3)
- NR2F6 (nuclear receptor subfamily 2 group F member 6)
- ADAMTS12 (ADAM metallopeptidase with thrombospondin type 1 motif 12)
- GLTP (glycolipid transfer protein)
- ADH7 (alcohol dehydrogenase 7 (class IV), mu or sigma polypeptide)
- PRODH2 (proline dehydrogenase 2)
- ITGA2 (integrin subunit alpha 2)
- KREMEN2 (kringle containing transmembrane protein 2)
- AICDA (activation induced cytidine deaminase)
- PDE2A (phosphodiesterase 2A)
- CLDN16 (claudin 16)
- CCNP (cyclin P)
- RASAL1 (RAS protein activator like 1)
- CYP11B1 (cytochrome P450 family 11 subfamily B member 1)
- DPYS (dihydropyrimidinase)
- S1PR5 (sphingosine-1-phosphate receptor 5)
- ITGA4 (integrin subunit alpha 4)
- PCDH12 (protocadherin 12)
- MYO15A (myosin XVA)
- CUBN (cubilin)
- ARC (activity regulated cytoskeleton associated protein)
- IL23A (interleukin 23 subunit alpha)
- GSTA1 (glutathione S-transferase alpha 1)
- RLBP1 (retinaldehyde binding protein 1)
- CDON (cell adhesion associated, oncogene regulated)
- LRRC2 (leucine rich repeat containing 2)
- GLI2 (GLI family zinc finger 2)
- ORAI3 (ORAI calcium release-activated calcium modulator 3)
